Gene set: Weight carcinogenesis relation isoforms histone, PMC6158624 (Table3)
Species: Homo sapiens
Database: Enrichr library Table Mining of CRISPR Studies
Study: PMC6158624
Set type: hits from tables of published CRISPR screens

Genes (17):
- H2BC1 (H2B clustered histone 1)
- H2BC11 (H2B clustered histone 11)
- H2BC12 (H2B clustered histone 12)
- H2BC13 (H2B clustered histone 13)
- H2BC14 (H2B clustered histone 14)
- H2BC15 (H2B clustered histone 15)
- H2BC19P (H2B clustered histone 19, pseudogene)
- H2BC20P (H2B clustered histone 20, pseudogene)
- H2BC21 (H2B clustered histone 21)
- H2BC26 (H2B clustered histone 26)
- H2BC27P (H2B clustered histone 27, pseudogene)
- H2BC3 (H2B clustered histone 3)
- H2BC4 (H2B clustered histone 4)
- H2BC5 (H2B clustered histone 5)
- H2BC9 (H2B clustered histone 9)
- H2BP1 (H2B histone pseudogene 1)
- H2BP2 (H2B histone pseudogene 2)
